Organism: Rattus norvegicus
Source: Enrichr library DrugMatrix
Set type: genes differentially expressed in rat or human cells and tissues after a compound
Resource: https://ntp.niehs.nih.gov/drugmatrix/

Up-regulated or higher (304):
Rex1bd, Btf3, Eif3h, Rsl1d1, Ang, Serpina10, Os9, Sert1, Gabarap, Nudt4, Acox1, Adhfe1, Glyatl2, Tst, Arf4, Apoa2, Rps20, Fech, Ostf1, Klf9, Prodh2, Nsun2, Popdc2, Psmd6, Akr1d1,
Usp5, Cpt1a, Scp2, Rpl12, Sod1, Psmd3, Guk1, Luc7l2, Akap4, Snw1, Rpl29, Pxmp2, Cltrn, Timm8a1, Ndufb7, Fcna, Cyp3a23-3a1, Cd14, Itpa, Rpl39, C2, Acaa1b, Mrfap1, Hprt1, Sult2a1,
Serpind1, Ufsp2, Apoe, Dgat2, Vegfa, Sc5d, Tram1, Etf1, Serpina7, Upb1, Furin, Tpsb2, Apcs, A2m, Col18a1, Auh, Mtarc2, Chmp5, Cops9, Tm9sf2, Fmo1, Alas1, Cyp3a18, Lrp1, Commd5,
Dhrs1, Il6r, Ibsp, Fetub, Nap1l4, Acsm2, Snx2, Gpx3, As3mt, LOC679725, Hpn, Clu, Pfkfb1, Rnls, Tpt1, Nme3, Ran, Ccs, Fgb, Nr1i2, Dus1l, RGD1561181, Alcam, Hspa8, Asgr1,
S100b, Adprs, Nedd4, Dennd5a, Pck1, Cyb5a, Lamtor2, Myadm, Rps17, Stmn1, Apoa5, Insig2, Ephx1, Fmo3, Smpd1, F5, Icam1, Fbxo9, Comtd1, Mrpl43, Adora3, Tns1, Cxcl1, Tff3, Psmb4,
Nupr1, Stradb, Bzw1, Atp1b1, Atp6ap2, Snrnp25, Haao, Dhrs3, Gys2, Slc6a13, Higd2a, Cox17, Lgals8, Stard10, Slco1a1, Pbld1, Pigu, Cib1, Hexa, Rnf139, Psma2, Tcp1, Grhpr, Nr0b2, Fabp7,
Prkd3, Atp5mc2, Wbp2, Eef1b2, Gdf15, St3gal6, Dram2, Aox1, Eif5, Psat1, Acsl4, Pcbp1, Azgp1, Spp2, Cpn1, Churc1, Stmp1, Plbd2, Use1, Ndufa5, Tsku, Pon1, Fmo5, Mbl1, Eif4a1,
Grpel1, Fcgrt, Cd302, RGD1564906, Degs1, Ubqln1, Tars1, Plau, Mtss1, Abhd14b, Farsb, Acaa2, Pabir1, Adss2, Rnd2, Rps3a, Mrps35, Chpt1, Vps29, C1qc, Pah, Slc66a2, Inmt, Baat, Slc10a1,
Nrbp2, Ctsl, Mfsd2a, Fxyd2, Emc3, Rad23b, Araf, Fth1, Ei24, Hadhb, Nedd4l, Rps15, Tacr1, Anapc11, Rdh16, Cyp2e1, Tgoln2, Tmem176a, Ccl22, Cyp2c6, Sts, Hacl1, Sephs2, Lrpprc, Pgcka1,
Pxmp4, Csad, C4bpb, Lrpap1, Enc1, Acadm, Mat1a, Cisd1, Cd63, Arl8b, Decr1, Yars1, Slc25a33, Macrod1, Asgr2, Amfr, Proc, Ehhadh, Vdac3, Trim28, Tat, C5h1orf50, Ppp1ca, Adi1, Ahcy,
Hnrnpk, Micos10, Gsta2, C17h6orf62-ps1, Dync1i2, Sar1b, Serping1, Puf60, Trir, Zfp354a, Herpud1, Stat3, Xylb, Id3, Vnn1, Npm1, Urah, Gch1, Wbp1l, UGT1A6, Apoa1, Pgrmc1, Slc22a1, Zfand6, Nit1,
Psmb3, Pnpla2, Igfbp2, Ephx2, Psma6, Ube2g2, C1s, Cpb2, Retreg1, Marchf6, Slc3a2, Tmed10, Cox7a2l, Aldh6a1, Rnf128, Bnip3l, Rps8, Ipo7, Bsg, Pigr, Uty, Cept1, Cpped1, Alad, Wsb2,
Polg2, Rpl18, Eif2s2, Bri3

Down-regulated or lower (296):
Aadac, Abat, Abcc2, Abcc6, Acadl, Acads, Acadvl, Acat1, Acly, Acox2, Acp2, Acsl1, Acsl3, Acss2, Adh1c, Adipor2, Adra1b, Adra2b, Adtrp, Akr1a1, Akr1c14, Akr7a3, Alb, Aldh3a2, Apoc1,
Arap1, Arf5, Arhgef19, Asic3, Atp5f1a, Atp5mc1, Atp5mc3, Atp5pb, Atp5po, Babam2, Bckdhb, Bkgd, C13h1orf115, C18h18orf32, C3, C4bpa, C9, Ca3, Canx, Carhsp1, Cavin3, Cbr4, Cbs, Ccdc126, Ccl6,
Ccng1, Cd1d1, Cdh17, Cdipt, Cdo1, Ces1c, CES5, Chchd3, Cideb, Cisd3, Comt, Cox5a, Cox7b, Cp, Cpq, Creg1, Crem, Csrp1, Cth, Ctsc, Cxcl12, Cycs, Cyp1a2, Cyp2c11, Cyp2c22,
Cyp2f4, Cyp4f6, Cyp7a1, Dcxr, Dnajc15, Dnase1l3, Dnpep, Dohh, Dusp3, Dynlt3, Ebp, Echs1, Emc10, Enpep, Erlin1, Ethe1, Fabp1, Fads1, Fads2, Fah, Fasn, Fbp1, Fbxw5, Fkbp11, G6pc1,
Gamt, Gbe1, Gc, Gckr, Gclm, Gda, Gdi2, Ghdc, Gjb1, Gldc, Glod5, Gls2, Gmppa, Gnmt, Gstm1, Gsta3, Gstt3, Gucy1b2, Hadh, Hal, Hao2, Havcr1, Hmga2, Hp, Hrg, Hsd17b6,
HSD3B, Hspa5, Hspe1, Idi1, Il1rap, Inhbe, Ip6k1, Isca2, Itih3, Itih4, Ivd, Kank1, Katnbl1, Kcna2, Kdelr1, Kdelr2, Khk, Pnp, Kynu, Lamp1, Ldha, Ldhal1, Lman1, LOC302085, Ltap1,
Lypla1, Manf, Map2k5, Mcee, Mdh2, Me1, Mgat4b, Mgst1, Mif, Mogs, Mpc1, Mrpl15, Mrps16, Mrps23, Mrps33, Mrps7, Msmo1, Mst1, Mvd, Mxd4, Myh9, Naxd, Ndufb10, Ndufb5, Ndufs7,
Ndufv2, Nedd8, Nfatc4, Nfe2l2, Nfib, Nme2, Notch2, Nptxr, Nr1h3, Nr1h4, Nrep, Nsdhl, Oaf, Orm1, Otc, P4hb, Papss2, Pccb, Pdia3, Pdia4, Pdia5, Pemt, Pgam1, Pgap6, Pgk1,
Pgls, Phb2, Phlda3, Pitpnb, Plk2, Pmvk, Ppa1, Prdx4, Psma5, Psmb10, Psmb9, Psmc2, Psme1, Psmg1, Qprt, Rab38, Rai14, Rarres2, Rbm8a, Rcbtb2, Rdh11, Rdh7, RGD1309362, RGD1565157, Rnase4,
Rnf19a, Rpl10a, Rpl32, Rpl6, Rps10, Rps11, Rps19, Rrp7a, Sdf2l1, Sdhb, Sec11a, Selenbp1, Selenop, Septin9, Serp1, Serpina11, Serpina3c, Serpina3m, Serpina3n, Sgta, Shfl, Shmt2, Sigmar1, Slc22a18, Slc34a2,
Slc37a4, Slco2b1, Smad5, Smim7, Sod2, Spcs3, Srd5a1, Srsf5, Ssr2, Ssr3, Ssx2ip, Stac3, Stat2, Sult1a1, SULT1C1, Sult1e1, Swi5, Tbce, Tln2, Tmbim6, Tmed2, Tmed7, Tmed9, Tmem205, Tmem254,
Tmem256, Tmem97, Tnfsf12, Trim5, Trnt1, Tsc22d1, Tspan12, Ttn, Tubb4b, Txn1, Ugdh, Ugp2, Ugt2b15, Uqcrc2, Uqcrh, Vkorc1, Vps51, Vtn, Yipf5, Znrf1

Gene list: Clarithromycin-476 mg/kg in Water-Rat-Liver-1d
